Gene set: Oligodendrocyte Relevant Central Nervous GSE53789 1
Species: Mus musculus
Database: Enrichr library RNAseq Automatic GEO Signatures Mouse
Study: GSE53789
Set type: genes differentially expressed between conditions of a GEO RNA-seq study

Up-regulated or higher (250):
Ccdc92b, Nrxn3, Rgs4, Apod, Itih5, Gabra5, Ankfn1, Gjc3, Aldoc, Brinp1, Rasgrf1, Gng11, Tmem278, Lrrn1, Armcx1, Stmn3, Nkain1, Kcng4, Fermt2, Mobp, Atcay, Map1b, Sfrp1, Cntn2, Cacnb3,
Lpar1, Pkp4, Pcdh9, Rcan2, Nefm, Scn8a, Cdh2, St18, Itih3, Stx1b, Caln1, AC244694.1, Slitrk3, Pex5l, Sgip1, Csmd2, Phactr3, Rims2, Fgf12, Atp1a3, Trpm3, Tubb3, Dab1, Nrcam, Nacad,
Tyro3, Wasf1, Drd2, Grin2a, Kcnd2, Folh1, Cnnm1, Mapk10, Ncam1, Glra1, Dpysl4, Lingo4, Kcnh2, Shank1, Fat1, Emcn, Plxnb1, Susd4, Htra1, AI593442, Gm21680, Ajap1, Mt2, Fgfr1, Adgrl4,
S100a16, Ntsr2, Tenm3, Tmem178b, Ptprz1, Vstm2a, Anks1b, Lama3, Hrh3, Cadm3, Gfap, Fmn2, Pitpnm2, Kcnk1, Scg3, Dock5, Rgs5, Nalf1, Slc6a11, Gnai1, Angpt1, Igfbp5, Tceal6, Add2, Sptb,
Erich3, Zfp804a, Lrp1b, Gpc1, Ephb1, Panx2, Ptprb, Heg1, Nrbp2, Cryab, Hapln2, Armcx4, Prex2, Fam171b, Pcp4l1, Nckap1, Adgrb1, Fa2h, Fez1, Adgrb2, Kazn, St6galnac3, mt-Co1, Mbp, Mapk8ip1,
Pcdh11x, Nefh, GM15662, Ntng1, Sorbs3, Robo1, Ptprn2, Ttbk2, Speer4a1, Tnfrsf19, Clstn3, Cd200, Aldh1a1, CT868723.1, Frmpd1, Unc80, Msi1, Tmeff2, Bcan, Sparcl1, Hapln4, Sptbn1, Lpcat4, Bcas1, Cmtm5,
Rimklb, Cyp2s1, B3gat1, Cplx1, Slc1a1, Cttnbp2, Zdbf2, Sox10, Cadps, Scn4b, Kif1a, Nkd1, Slitrk5, Myrf, Olfml1, Shisa4, Fabp7, Speer4a3, Pcdh1, Slc7a10, Gm1979, Ddx25, Lrch2, Map1a, Hhatl,
Cap2, Ackr1, Sox6, Lama2, Pakap, Itgb8, Minar2, Spry3, Acsl6, Atp13a4, Sst, Adam23, Mtcl1, Cdr1, Nfasc, Arhgef17, Sv2b, Syt5, Wasf3, Aldh1a2, Map7d2, Apcdd1, Slco1a4, Scg2, Trpc3,
Mal, Stmn4, Vat1l, Gabra1, Sez6l2, B4galnt4, Gpr158, B3galt1, Bbox1, Klk6, Shroom2, Slc24a2, Ugt8a, Thy1, Mtss2, Fgfr2, Boc, Arhgap23, Myh6, Kcna1, Kif5a, Atp13a5, Fam135b, Faim2, Meis2,
Sphkap, Dscaml1, Mlc1, Syt11, Efnb3, Diras1, Dcc, Fat4, Gja1, Ndrg4, Nrsn2, Speer4b, Sema6a, Nrg1, Dgkb, Gm21698, Mtrnr2l7, Aplp1, Gria4, Sytl2, Nefl, Robo2, Ttll7, Lars2, Scd2

Down-regulated or lower (250):
Gm8305, 2810047C21Rik1, Gm12250, Abcb1b, Ptpn6, Usp2, Amd-ps1, Apob, Gm12713, Gm15526, Gm2976, Gm8004, Rab11b-ps2, Sh2d7, Gm29228, Hormad1, Ighj4, Guca1a, Or14j4, Gm16103, Gm6829, H1f2, Immp2l, Slfn3, Abcg3,
Kncn, Ifi206, Fosb, Or5m11b, Gm29164, Ccl7, H2-K2, Patl2, Rpl21-ps1, Tas2r126, Gm13991, Ccl12, Styxl2, Cpt1b, Gm28995, H1f6, Gm7741, Cxcl10, Clec10a, Xlr4a, Gm15644, Atp9b, Metrnl, Prss1l, 1700030C10Rik,
Cxcr3, Or5m3b, Gm13586, Akap3, Gm27026, Afp, Adam17, Gm15157, Gm17235, Gm44503, Bcl2a1d, Dusp1, Gm15036, Ccl22, Fbxo39, Or4z4, Isg20, Mfsd6l, Prrt1b, Gm13282, Cd300lb, Alyref2, Gm18791, Gm14822, Gm11926,
Slc23a3, Nr1i3, Sp110-ps2, Gm13477, Cnga2, Gm28118, Commd5, Gm13268, RP24-445L16.4, Tas2r143, Serpinf2, Mnd1-ps, Or8b53, Rbm12b1, Spata46, Gm7545, Tas2r108, Trgc4, Slc39a4, Gm11198, GM14548, Clec4a4, Gm17971, Rps27a-ps1, Tex101,
Enam, Lbx2, GM21958, Ifi211, Angptl3, Fam174c, Bik, Tnfsf8, Or4d10, Psmb8, Or5k1, Gm11764, Gm28635, Gm26980, Rasl2-9, Tbc1d10c, Tulp2, Arl9, Vmn2r57, Capstert, Pilrb1, Tec, Gm10819, Gm12079, Gm12042,
Gm11524, Neil2, Clec4a1, Mgat4f, Gm7785, Gm13736, Bpifb9b, Gm12990, Gm28047, Gm15710, Fbxo24, Fbxo4, Rpl29-ps1, Or12d12, Nrbf2, Gm7247, Olfm4, Rab20, Gpr151, Vmn2r-ps88, Gm3636, 2810408A11Rik, Gm21959, Gm6568, Or4d11,
Rpl9-ps1, Ugt1a1, Otud1, Gm2531, Adamts1, Hus1b, Bcl2a1b, Pnp, Hsd17b1, Nek5, Gm15267, Gstm2, Gm29094, Scn11a, Eola1, Zfp36, Gstp2, Gm14141, Arl13a, Gsdmc4, F9, Gm11545, B4galnt2, Igfals, Gm9522,
Gm15989, Tes3-ps, Gstp-ps, Gm6548, Apoa2, Rpl17-ps11, Gm17048, Spsb2, F830045P16Rik, Rps15a-ps4, Tac4, Gbp7, Gm14389, Vcp-rs, H2ac18, Hcar2, Rtcb, Gm15554, Gm6478, Gm10382, RP23-325D10.3, Gm19680, Stx5a, Il17rc, Tas2r135,
Ciroz, Vmn2r46, Gm4596, H2ac5-ps, Gm10171, Or5b21, GM10434, Gm11928, Gm6501, Gm9256, Dnajb3, Mettl18, Gm12607, Morn3, Gm26943, Gm4853, Pdcd1, Ccl2, Il17c, Kng2, Gm18665, Gpr82, Gm8696, Gm4832, Or9a4,
Pira1, M1ap, Gm11425, Gm3424, Pde6c, Sdcbp2, Cfhr4, Gm29383, Ddx5, Arr3, Gm12112, Bdkrb1, Gm6686, Tagap, Zbtb3, Batf2, Pmel, Gm16304, Gm3488, Ptprh, Macroh2a3, Cpn1, Or1j9-ps1, Gm12094, Trim15
